c-Kit-IN-1_A549
Homo sapiens, Harmonizome dataset Tahoe Therapeutics Tahoe 100M Perturbation Atlas

c-Kit-IN-1 perturbation in A549 cell line (Tahoe Therapeutics)

Set type: drug perturbation
Association: gene-drug perturbation associations by differential expression of gene following drug perturbation
Measurement: gene expression by RNA-seq

Increased expression (100):
SLC35F3, ZSWIM6, THSD4, EFNA5, CRIM1, PLEC, EXT1, ALCAM, EEF2, SOD2, PDE4D, ARIH1, EGFR, AUTS2, GRB10, AHNAK, ACTN4, CMIP, ASAP1, GNPDA1, KCNMA1, DOCK5, EHBP1, IGF1R, RNF213,
HSP90AA1, IMMP2L, IGFBP3, FLNA, HIVEP2, PTK2, UBE2E2, PDLIM5, FAT1, SAMD4A, FTH1, HERC4, AGAP1, ASPH, ABL2, FNIP1, DYNC1H1, MYH9, GBE1, ATP2B1, VCL, LPP, DST, PRKCA, HMGA2,
INTS6, ANXA2, GLS2, WWOX, HSP90AB1, NHS, MSI2, PAPPA, MYO10, DCBLD2, LRPPRC, TNS3, NRG1, PALM2AKAP2, SHB, PPP1R15A, CXCL8, TCF12, LIMCH1, MACF1, RAD51B, SHANK2, SQSTM1, MYO1E, FN1,
MCTP1, TEAD1, KIRREL3, NF1, AKAP13, PALLD, ABTB2, HNRNPU, DENND1A, EIF3A, GPC6, SP100, YWHAE, PCSK5, SIPA1L3, RHCG, ZBTB20, EZR, BICC1, HNRNPC, GNB1, PTPRM, MED13, RERE, DNAJA1

Decreased expression (100):
GAPDH MT2A AKAP12 SERPINE1 FTL TMSB10 MT1X STC1 CYP24A1 TFPI ITGB1 KCTD9 RPLP1 RPS6 ACTG1 RPS19 BASP1 VEZT TM4SF1 UBC KLF7 DGKD NAMPT RPS2 FGD6
USP3 VIM IGFBP4 COXFA4L3 S100A6 RB1CC1 ITGA2 ARHGAP26 PNRC1 TOP2A AGFG1 HIF1A TXNRD1 EIF1 RICTOR BTG1 PFN1 RPL28 PTMA AXL GPCPD1 KRT81 RIN2 NDRG1 RPS16
MDM2 RPL26 RPL7 CDCA2 YBX3 ANGPTL4 ERRFI1 RPS13 SLC25A37 RPS27A RPL18 TAX1BP1 RPS23 RPS8 HELZ KTN1 STAT1 GPRIN3 OGA BNIP3L RPL12 RPL32 GPRC5A UGCG AKR1C2
KDM3A RPS3 RPS5 ADAM17 RBPJ WASF2 MAP3K2 RPS29 MARCKS SERPINB1 SRGN MINDY2 RPS21 ACBD3 RNF24 NCOA7 S100A10 KLF6 RPL38 MIS18BP1 CEP95 RPL8 SPAG9 NPC1 RPLP0
